Organism: Homo sapiens
Source: Harmonizome dataset CMAP Signatures of Differentially Expressed Genes for Small Molecules
Set type: small molecule perturbation
Association: gene-small molecule associations by differential expression of gene following small molecule perturbation
Measurement: gene expression by microarray

Increased expression (99):
ACAA2, ADGRL1, APBB2, ARHGAP26, ARL4C, C1orf54, CBL, CCDC88A, CCNT2, CEP250, CFAP68, CNPPD1, CYP1A1, CYP1B1, DEPDC5, DGCR5, DMTN, DNAI4, DNAJA4, DNAJB12, EGFL7, EGR1, EPHX2, ESR1, FAM30A,
FBXW10B, FLT4, FST, GARRE1, GJB3, GLS, GLYR1, GM2A, GNAS, GNAT2, H2AC13, HOXD1, ICOSLG, IGFBP3, IKZF1, IL11, IL17RC, IL22, IL5RA, ING4, INPP4A, KITLG, KLRA1P, LAMB2, LIN7B,
LTBP4, MAP2K5, MAP3K6, MARS1, MEIS2, MFAP3L, MORN1, MTA1, MTM1, MYL10, NCAPH2, NPY4R, NUMA1, OBSL1, OSGIN2, PCSK6, PDCD6, PDE3B, PIM2, PLCD1, PLK3, PMM1, PRB4, RABEP2, RPS6KA2,
RUNX1T1, SETD1A, SFTPD, SGSM3, SH2D1A, SIGMAR1, SLC35E2A, SLC67A1-AS, SPINK4, SPTLC3, STARD3, STRA6, SYNC, TAGLN3, TFPI2, TP53I11, TRD, UBE3B, UTP14A, VIPR1, YPEL1, ZFP37, ZNF365, ZNF428

Decreased expression (98):
- ERN2 (endoplasmic reticulum to nucleus signaling 2)
- XRCC2 (X-ray repair cross complementing 2)
- ATF7IP2 (activating transcription factor 7 interacting protein 2)
- CCNT1 (cyclin T1)
- OVOL1 (ovo like transcriptional repressor 1)
- MED18 (mediator complex subunit 18)
- H4C6 (H4 clustered histone 6)
- RIPK1 (receptor interacting serine/threonine kinase 1)
- SLC35C1 (solute carrier family 35 member C1)
- RPS17P5 (ribosomal protein S17 pseudogene 5)
- EXO5 (exonuclease 5)
- STEEP1 (STING1 ER exit protein 1)
- PIK3R2 (phosphoinositide-3-kinase regulatory subunit 2)
- GIT1 (GIT ArfGAP 1)
- ZNF85 (zinc finger protein 85)
- PIGN (phosphatidylinositol glycan anchor biosynthesis class N)
- EFNA3 (ephrin A3)
- NEK11 (NIMA related kinase 11)
- C5AR2 (complement C5a receptor 2)
- DNAJC24 (DnaJ heat shock protein family (Hsp40) member C24)
- GTF2H3 (general transcription factor IIH subunit 3)
- GBP2 (guanylate binding protein 2)
- MACF1 (microtubule actin crosslinking factor 1)
- MMP15 (matrix metallopeptidase 15)
- PTDSS2 (phosphatidylserine synthase 2)
- ZNF747 (zinc finger protein 747)
- ZNF205 (zinc finger protein 205)
- DCAF16 (DDB1 and CUL4 associated factor 16)
- SCAMP4 (secretory carrier membrane protein 4)
- C19orf73 (chromosome 19 open reading frame 73)
- ADM (adrenomedullin)
- RPL23AP32 (ribosomal protein L23a pseudogene 32)
- SAYSD1 (SAYSVFN motif domain containing 1)
- SNAI2 (snail family transcriptional repressor 2)
- FOSL1 (FOS like 1, AP-1 transcription factor subunit)
- DUSP13B (dual specificity phosphatase 13B)
- TRIM5 (tripartite motif containing 5)
- ALS2CL (ALS2 C-terminal like)
- GNA14 (G protein subunit alpha 14)
- B9D2 (B9 domain containing 2)
- XPNPEP3 (X-prolyl aminopeptidase 3)
- ZNF254 (zinc finger protein 254)
- SPAG7 (sperm associated antigen 7)
- PRICKLE3 (prickle planar cell polarity protein 3)
- CSF1R (colony stimulating factor 1 receptor)
- WDR76 (WD repeat domain 76)
- ANKEF1 (ankyrin repeat and EF-hand domain containing 1)
- PLXNA3 (plexin A3)
- RNF122 (ring finger protein 122)
- ZNF652 (zinc finger protein 652)
- CUEDC1 (CUE domain containing 1)
- GINS4 (GINS complex subunit 4)
- UBQLN4 (ubiquilin 4)
- VPS33A (VPS33A core subunit of CORVET and HOPS complexes)
- SLC25A21 (solute carrier family 25 member 21)
- TOP6BL (TOP6B like initiator of meiotic double strand breaks)
- ATP8B1 (ATPase phospholipid transporting 8B1)
- OTUD3 (OTU deubiquitinase 3)
- IFT140 (intraflagellar transport 140)
- LRP5L (LDL receptor related protein 5 like (pseudogene))
- ADCY7 (adenylate cyclase 7)
- CBX8 (chromobox 8)
- KRI1 (KRI1 homolog)
- OSMR (oncostatin M receptor)
- TICAM1 (TIR domain containing adaptor molecule 1)
- DSCAM (DS cell adhesion molecule)
- PLCB3 (phospholipase C beta 3)
- MAP9 (microtubule associated protein 9)
- NALF2 (NALCN channel auxiliary factor 2)
- SOX3 (SRY-box transcription factor 3)
- DNAJC28 (DnaJ heat shock protein family (Hsp40) member C28)
- ATP8B2 (ATPase phospholipid transporting 8B2)
- OR12D2 (olfactory receptor family 12 subfamily D member 2)
- ZBED8 (zinc finger BED-type containing 8)
- SUZ12P1 (SUZ12 pseudogene 1)
- ZFP69B (ZFP69 zinc finger protein B)
- VASH1 (vasohibin 1)
- GNAZ (G protein subunit alpha z)
- H2BC17 (H2B clustered histone 17)
- QSER1 (glutamine and serine rich 1)
- DOC2A (double C2 domain alpha)
- APLP1 (amyloid beta precursor like protein 1)
- ADGRG2 (adhesion G protein-coupled receptor G2)
- ZNF623 (zinc finger protein 623)
- KCNF1 (potassium voltage-gated channel modifier subfamily F member 1)
- EMID1 (EMI domain containing 1)
- VEGFB (vascular endothelial growth factor B)
- FAM131A (family with sequence similarity 131 member A)
- DDX6 (DEAD-box helicase 6)
- PLD3 (phospholipase D family member 3)
- LHPP (phospholysine phosphohistidine inorganic pyrophosphate phosphatase)
- SPIDR (scaffold protein involved in DNA repair)
- SLC22A4 (solute carrier family 22 member 4)
- EXD3 (exonuclease 3'-5' domain containing 3)
- UNC93B1 (unc-93B1 regulator of TLR signaling)
- NOD1 (nucleotide binding oligomerization domain containing 1)
- KLK5 (kallikrein related peptidase 5)
- MBOAT2 (membrane bound glycerophospholipid O-acyltransferase 2)

Gene set: piperine-3263
